Cd302 Cr1L Hepatotropic Cross-Species GSE140590 1
Mus musculus, Enrichr library RNAseq Automatic GEO Signatures Mouse

Study: GSE140590
Set type: genes differentially expressed between conditions of a GEO RNA-seq study

Up-regulated or higher (250):
Hmgcr, Tmsb4x, H2ac1, Anxa1, Fjx1, Nfe2l1, Slc4a11, Gm16867, Tead4, Cryab, Ifi205, Plekhb2, Ly6k, Ctla2a, Cd14, Tifa, Mid1ip1, Galk1, Slfn2, Gm13461, Jarid2, Rab11fip5, Prg4, Sec14l1, Itgb6,
Tnfrsf23, B3gnt3, GM21967, Hsd17b7, Peg3, 2200002D01Rik, Hgs, Daglb, Hebp1, Lox, Myadm, Cd302, Mup19, Acly, Mup9, Htr2b, Fam50b, Pthlh, Ttll12, Klf6, Apobr, Slc8b1, Nr2c2ap, Msn, Hsd17b12,
Ldlrad4, Tlr4, Fabp4, Mup16, Smtn, Gjb4, Itpk1, Uck2, Junb, Tmem106a, Adam15, Trim15, Gml, Dusp4, Lss, Creb3l3, Ralb, Mup17, Cyb561, Thrsp, Cyp4a12a, Nuak1, Capg, Slc37a1, Afp,
Gas7, Oasl1, Cyp4a12b, Samhd1, Pakap, Trim54, Cap1, Arhgap44, Myl7, Gjb3, Gm10375, Serpinb9, Cttnbp2nl, Il24, Nectin2, Igsf3, Wfdc2, Wars1, Ezr, Mup15, Cnp, Flt4, Pmp22, Niban2, Igfals,
Aacs, Sigmar1, Tap2, Ehbp1l1, Epg5, Lamc2, Pla2g15, Entpd4, Gm9531, Klhdc3, Gcnt2, Naip2, 1700001F09Rik, Pkm, Slc7a6, Ugt2b38, Lypd8l, Vopp1, Fdft1, Cebpd, Ehd4, Ca13, Zfp335, Lrrc8c, Krt20,
Il4ra, Zfp703, Clic1, Ces1f, Gramd2b, Hspb2, Plekha6, Irf5, Akap12, Adamts1, Ifi211, Plk2, Mvk, Arsb, Dusp1, Nbl1, Slfn8, RP24-560O24.2, Wfs1, Gipc1, Cdcp1, Prr13, Krt7, Sack1a, Clic4,
Angpt4, Steap3, Tmem181a, Papss1, Misp, Rhoc, Ptk2b, Ugt1a9, Neu1, Atxn10, Slc39a6, Stx11, Gsto1, Ptpn13, Fasn, Scpep1, Nmt1, Gprc5a, Apobec1, Cxcl9, Rusc1, Sphk1, Cldn4, Cndp2, Gaa,
Crb3, Lhx6, Ifi204, Avpi1, Acat2, Cd44, Mcub, Mical1, Ppp2r5b, Slc7a11, DUSP13, Apoo-ps, Tsc22d1, Bcar3, Arhgap10, 9930111J21Rik1, Cdh1, Ppp1r18, 1700056E22Rik, Krt19, Gm7291, Rgs12, Plod2, Dusp6, Ecm1,
Il34, Slc16a3, Ddah1, Cish, Galnt3, Ehd1, Gnb5, Pip5k1a, Col15a1, Bco1, Entpd4b, Ccnd2, Itgb1, Ankrd1, Ampd3, Fam219a, Ccn1, Rgs20, Xpnpep1, Dusp18, Csf1, Itga5, Calcb, Pgs1, Sptlc2,
Fyb1, Hk1, Vps11, Src, Slpi, Adam9, Cyp4a10, Acsbg1, Septin9, F2rl1, Rnaseh2a, Unc93b1, Mup2, Cavin3, Tlr3, Igsf8, Trip10, Adgrg2, Plbd1, Crct1, Cidea, Leng1, Sema3e, Gm15446, Ppm1j

Down-regulated or lower (250):
1810049J17Rik, A1cf, Abcb4, Abcc9, Abhd14b, AC149090.1, Acbd5, Acot12, Adgre1, Adh1, Adk, Adora1, Agmo, Amt, Angptl3, Aox3, Ap1ar, Apoa4, Aqp1, Arrb2, Atg4c, Atpaf1, B230219D22Rik, Baat, Bag1,
BC005537, BC048546, Bche, Bglap3, Bhmt2, Bphl, Caap1, Capns1, Cbr1, Cbs, Cd300e, Cd5l, Cela1, Chdh, Chic2, Chpt1, Chuk, Clec4g, Cmc4, Cnbd2, Copz2, Coq2, Coq8a, Cps1, Crebl2,
Creg1, Crym, Scp2, Ctf1, Ctrb1, Cxcl13, Cyp17a1, Cyp2a12, Cyp2c38, Cyp2c67, Cyp2c68, Dcaf17, Dcun1d5, Ddc, Dennd6a, Deptor, Dock7, Dynll2, Dynlt1b, Dynlt1c, Ebi3, Edem1, Efcab7, Ei24, Eif2ak3,
Eif3b, Ell2, Emc10, Eml4, Endog, Erdr1x, Eri3, Ermard, Etaa1, Fam47e, Fbp1, Fbxo28, Fbxo31, Fcgr2b, Ffar4, Fmo5, Fpr1, G6pc1, Gfra1, Gjb1, Glrx5, Glud1, Gm28438, Gm28911, Gm3052,
Gm45140, Gm4631, Gmcl1, Golph3, Gpihbp1, Gpr19, Gpr84, Grem2, Grip2, Grsf1, Gspt1, Gstm3, Guf1, Gulo, Gsr, H1f4, Habp4, Hdac2, Hmgn2, Hnrnpll, Hnrnpr, Hnrnpu, Hpgd, Hsd17b13, Hsd17b8,
Idh2, Igfbp4, Il17rb, Inpp5f, Irs1, Isoc1, Bri3, Klf3, Klf9, Lars2, Lcmt1, Leap2, Lipc, Lpin2, Lrrc3, Lrrn4cl, Lyset, Lyz2, Man1a, Gckr, Masp1, Me3, Miga1, Mpc1, Mplkip,
Mrgbp, Mrtfb, Msra, mt-Nd5, Mtmr1, Mug2, Mug3-ps, Mug7-ps, Nadk2, Naf1, Nat8f2, Ndfip2, Nr3c1, Nrg1, Nrn1, Odc1, Osbpl1a, Oxr1, Pah, Pbld2, Pcbd2, Pcmtd1, Pde3b, Pdk2, Pdzk1,
Pink1, Pip4p1, Plin5, Plpp6, Pm20d2, Pnrc1, Ppp1ccb, Ppp1r3b, Ppp4r4, Prss2, Psme3, Ptges2, Rab10, Rab5a, Rapgef4, Rdh7, Reps2, Rev3l, Rhobtb3, Rpl22l1, Sclt1, Selenbp1, Selenbp2, Selenop, Serinc3,
Shld2, Slain2, Slc25a16, Slc25a47, Slc30a4, Slc37a4, Slc4a4, Slc6a13, Slmap, Smarcd2, Smim10l1, Smim13, Smlr1, Spopl, Srcap, Srrm2, St3gal5, Stab2, Stard10, Stradb, Strbp, Sult1a1, Sult1d1, Suv39h2, Synpo,
Tcea3, Tcf24, Tdo2, Thap6, Tmem248, Tomm70a, Tprg1l, Trir, Try5, Tshz1, Ttc23, Twsg1, Ubl3, Uggt2, Uhmk1, Uox, Urad, Uri1, Usp1, Wdfy1, Xiap, Ybx1, Ypel3, Yrdc, Zfp182
